Set: BRD-K43558307
Species: Homo sapiens
Database: Harmonizome dataset LINCS L1000 CMAP Chemical Perturbation Consensus Signatures
Set type: small molecule perturbation
Association: gene-small molecule associations by differential expression of gene following small molecule perturbation
Measurement: gene expression by L1000 assay

Increased expression (229):
CREG1, CYP27B1, DNAJB9, GCG, NUMB, MKNK2, PNRC1, RBBP6, SEC61G, RABGGTB, HERPUD1, NKRF, PNP, RSRC2, UBE2H, KCTD5, PADI2, HAND2-AS1, RADX, RNF103, SEPTIN6, CBX4, BAG3, DYRK3, ANKRD11,
PPARD, LINC00115, FBXL14, PI4K2A, SNRK, TSFM, SLC1A4, RPGR, TIAM1, CRAT, FBXL12, DNAJB4, EDEM1, MOAP1, MARCHF3, LIG4, MTMR14, LRRFIP1, PCBP3, TEX2, CRELD1, AKR1A1, SLC25A5, CES3, JMJD6,
GCC1, ZG16, MGST3, AQP8, YRDC, LINS1, CSRNP2, CHP2, GLA, PINK1, SERPINB7, RMND5A, ITFG1, BTG1, LDB1, ARHGEF18, FABP2, ZNF394, HBEGF, DDX3X, MLXIP, RFC1, IFT20, LY9, ABHD17B,
A2M, BRD2, ZFAND5, TSPYL2, RGS2, CHST5, COX6C, SLBP, SLC9A2, NDUFA1, GPBP1L1, EP300, TBC1D15, ZSWIM8, RNF11, SPAG9, BNIP3L, EDN3, OGA, TSPAN7, MS4A12, TTYH1, NAP1L3, SLC31A1, ASB7,
SLC46A3, GORASP2, VIP, CSGALNACT2, DDOST, ACSBG1, CD28, PI4KA, MAP1LC3B, MCOLN1, GRB10, GADD45B, HSP90B1, FAM163A, TRAF3IP3, UQCRH, PPP1R15A, GREM1, HYOU1, CD164, SLC18A2, TOB1, GIT2, HIVEP1, FKBP15,
DNTT, BZW2, TRAF6, VAMP1, FEM1C, FOXO4, JOSD1, ARL14, MFSD12, BNIP2, PDCD4, LPIN1, KCNN3, SLC9A1, ERP44, RAB21, TUFT1, PPM1A, CYP46A1, GATA6, ATF3, NXF1, FICD, ARMCX3, ACE2,
ACAA1, KBTBD11, INHBC, BEST2, WDR26, MTM1, ALKBH1, RPL37A, MINAR1, PDIA3, PRDX1, GPC4, GNS, GPRASP1, KCNJ5, ITM2C, CAB39, HBP1, CCR4, ATXN3, TSC22D2, LSR, CDR2, PTPRE, EDNRB,
SLC12A3, HMGXB3, ZNF345, NDEL1, TPMT, ZNF281, LAIR1, AIFM1, PRKRIP1, MAP2K1, ZFC3H1, IQGAP2, INSR, SIK1, ABHD3, KCNJ14, TNRC6B, SYNE2, AAMP, UGDH, CCDC15, NR5A2, COPG1, DYRK2, LONP2,
SRP14, SEC23IP, PHOX2B, IDI1, ZW10, YTHDC1, HLA-E, ATP1B1, TMF1, ELL, LRIF1, NDUFB4, SLC35D1, CSPG5, RSRP1, PTPRR, CHCHD7, POU2F1, IL6R, MAST2, ISCA1, HOXC6, LIN37, ANKRD55, PDZD8,
RPLP2, AKAP17A, ATG16L1, PDIA5

Decreased expression (209):
TECTA, TNFRSF1B, NAT10, STATH, PPP1R26, KRT15, NEUROD4, PPL, PRRX2, VOPP1, S100A4, KPNA3, KRT4, RBMX, KRT13, TRIM29, TMC7, STAMBP, CRYBB3, LEPR, GABRA3, PARVB, ADRB2, POP4, PTGES,
URM1, ERICH1, C5, SLC25A15, ATIC, MCRS1, FBXO40, ESRP2, AP1M2, MRPL28, POLA2, RABGGTA, ITIH3, THNSL2, TYMS, MPP3, PAK2, KRT5, OGFOD3, CCL16, AARSD1, NACC2, QSER1, TIMCC, F2,
HROB, SPRR3, KRT17, TBC1D22A, COA3, STYXL1, PSMB1, CNTN2, TRIP13, IRGC, FGD1, PPP4R1, HBB, SDC4, S100A2, MACROD1, SERPINC1, BMI1, CACNA1S, CACNG5, TEX28, MTIF2, FAT2, TBL1Y, FBXW10B,
PARP3, SNX17, TAS2R4, PSMB2, DNAJC17, ID1, VRK2, ZPR1, CCNB2, MGMT, RAE1, CTNNA3, GSTM5, VAX2, ZDHHC4, RAD51D, CFHR4, ATP2A1, PDCD2, LCN1, NSD1, UMPS, SHANK2, F12, WSB2,
BIRC5, SCARA3, GPX2, EFEMP1, LHX5, AMOTL2, DTNB, SOCS7, MET, FAAP100, PYCARD, PRB3, TBL3, LRRC61, NINJ2, TRPM2, LINC01565, CUX2, KALRN, RRP7A, SLC16A5, AQP6, NEK11, VTN, SPRR1A,
BRD3OS, TP73, MTHFR, STARD7, WDR41, MAP3K20, GPAA1, PSTPIP2, SLC41A3, KCNC4, HPX, SEPTIN7, MAPRE3, PTPN18, SUMO3, NAP1L4, SCRN1, CBFB, CLASP2, FGGY, FZD1, CSTF1, TMLHE, PMF1, TSSK1B,
CCT7, MYH2, GZMB, YIF1A, TNP1, SH2D4A, EFHC1, NISCH, PSMB10, GTF2IRD1, GABRP, ITGBL1, MRPS27, MED22, KRT23, CCDC90B, TTC4, HTR3B, TRAF3, RHOD, DCPS, MYOZ3, ANP32E, RHCG, EEF1AKMT2,
IFNA7, POLR1E, GRM4, MACROH2A2, TSKU, BATF, CFAP410, TAX1BP3, SCGB1A1, RANBP1, SEC14L3, ZNF606, MRPL9, NPTX1, VPS72, AIMP2, LAMB3, PMPCA, GPR35, SMAD6, TNNT3, IFI35, PKP1, PAAF1, SCN1B,
TMEM185B, NTHL1, AHSG, C3orf18, COL16A1, RWDD2B, TGM3, HDAC2, TNFRSF9
